# CPC016 MCF7 24H-cis-(z)-flupenthixol-10.0

Organism: Homo sapiens
Source: Enrichr library LINCS L1000 Chem Pert
Set type: genes differentially expressed after treatment with a drug or compound
Resource: https://clue.io/

Up-regulated or higher (36):
- BRD3OS (BRD3 opposite strand)
- ATRAID (all-trans retinoic acid induced differentiation factor)
- PLCE1 (phospholipase C epsilon 1)
- CLN5 (CLN5 lysosomal BMP synthase)
- CPD (carboxypeptidase D)
- ADAMTS8 (ADAM metallopeptidase with thrombospondin type 1 motif 8)
- FAM131B (family with sequence similarity 131 member B)
- ITCH (itchy E3 ubiquitin protein ligase)
- NAXD (NAD(P)HX dehydratase)
- INF2 (inverted formin 2)
- PGM1 (phosphoglucomutase 1)
- CBFA2T2 (CBFA2/RUNX1 partner transcriptional co-repressor 2)
- BATF (basic leucine zipper ATF-like transcription factor)
- ASRGL1 (asparaginase and isoaspartyl peptidase 1)
- NOTCH1 (notch receptor 1)
- CYP2R1 (cytochrome P450 family 2 subfamily R member 1)
- GYS1 (glycogen synthase 1)
- ZNF10 (zinc finger protein 10)
- NR3C2 (nuclear receptor subfamily 3 group C member 2)
- CFH (complement factor H)
- CIZ1 (CDKN1A interacting zinc finger protein 1)
- BCR (BCR activator of RhoGEF and GTPase)
- ADH5 (alcohol dehydrogenase 5 (class III), chi polypeptide)
- ADCYAP1 (adenylate cyclase activating polypeptide 1)
- C6orf47 (chromosome 6 open reading frame 47)
- RTN3 (reticulon 3)
- DSG2 (desmoglein 2)
- NPR2 (natriuretic peptide receptor 2)
- FSHB (follicle stimulating hormone subunit beta)
- ITGB2 (integrin subunit beta 2)
- AMACR (alpha-methylacyl-CoA racemase)
- AK2 (adenylate kinase 2)
- CALM1 (calmodulin 1)
- DPM2 (dolichyl-phosphate mannosyltransferase subunit 2, regulatory)
- FSTL3 (follistatin like 3)
- ETV2 (ETS variant transcription factor 2)

Down-regulated or lower (12):
AOX1, BMP2, CD7, CDV3, CIB2, DTNB, ENPP1, FLJ11292, HNRNPL, NQO2, RELB, RETREG2
